Set: LJP006 MCF7 3H-JW-7-24-1-0.37
Species: Homo sapiens
Database: Enrichr library LINCS L1000 Chem Pert
Set type: genes differentially expressed after treatment with a drug or compound
Resource: https://clue.io/

Up-regulated or higher (39):
GTPBP8, CHI3L1, DEPP1, MAOA, HLA-DQB1, TSC22D3, CD163, LGALS2, SERPINE1, DHRS3, MDFIC, SERPINA1, KCTD12, GPNMB, FN1, HLA-DQA1, GDF15, UCHL1, MYCL, BTG1, C5, IGF1R, CDK14, NRIP1, TCIM,
EGR1, SYBU, H2AC25, RAC2, SAT1, C5AR1, HBP1, F5, SERPINF1, ALOX5, DDX17, TXNIP, THBS1, SLC1A1

Down-regulated or lower (26):
CXCL1, CEBPA, S100A7, POLG2, SLC7A1, RPL39L, CCNE2, CXCL5, ATP2A2, CKB, PLS3, C2CD2, AKR1C2, VSNL1, GREM1, FABP5, AKR1C3, SNAP25, AKR1C1, TNS1, CHAC1, BTBD3, SHCBP1, CDC25A, SFN,
MICALL1
